Gene list: Thymopentin_Hs 766T
Species: Homo sapiens
Database: Harmonizome dataset Tahoe Therapeutics Tahoe 100M Perturbation Atlas
Description: Thymopentin perturbation in Hs 766T cell line (Tahoe Therapeutics)
Set type: drug perturbation
Association: gene-drug perturbation associations by differential expression of gene following drug perturbation
Measurement: gene expression by RNA-seq

Increased expression (100):
MEF2A, FLNB, NAMPT, ITCH, GPRC5A, ESYT2, RICTOR, CEMIP, GOLGA4, CLU, KDM6A, NDRG1, KMT2E, KIAA1217, OGA, TRIO, PGK1, EZR, MINDY2, ANLN, B4GALT5, PDK3, ERO1A, DHRS3, ZNF292,
PTK2, KDM3A, FHIP1A, BCL2L1, CTNNA1, PPFIBP1, HERC3, SUCO, NR3C1, NPEPPS, ITGA2, SLK, KDM7A, PTPN1, RNF145, RTN4, H1-0, HELZ, ITGA6, RBM39, ANXA2, PLEKHA1, KLF7, COPA, ARRDC3,
FNDC3B, SMG1, PJA2, HSD17B2, ARFGEF2, TM9SF2, SQLE, ETS1, AFAP1, MYH9, NUP58, YWHAZ, ANKRD33B, SRP54, SPAG9, KMT2C, CTNND1, PHF21A, UBA6, RAB6A, NEK7, FNIP1, FOXO1, LNPEP, SEMA4B,
EMP1, KRT17, NBAS, CAMK2D, RNF19A, CUL4B, TNKS, SLMAP, SCD, MKLN1, MYOF, METTL15, CPEB2, NRIP1, ANXA11, DSTN, ACSL3, KDM2A, COG5, GPCPD1, QKI, RBPJ, ARID4B, CDC73, NCOA3

Decreased expression (100):
CD55, TIMP3, IL1RAPL1, DPYD, LMO7, PDLIM5, PDE4D, INTS6, PALM2AKAP2, SLC35F3, KCNMA1, HMGA2, HERC4, ALCAM, RIGI, TPT1, ABI3BP, PRSS23, RABGAP1L, RASAL2, KLF5, GBE1, ANO1, PSD3, SULF1,
ZSWIM6, MECOM, SULF2, BRIP1, HIVEP3, ADAMTS6, HSP90AA1, RAD51B, AHNAK, PALLD, CSMD2, CDK6, MTAP, RPS6, FN1, HSPA5, ACTN4, LAMC2, CAV1, SAMD9, HSPG2, ACTG1, ST3GAL6, EIF4G3, CDH11,
EXT1, SEMA5A, AGO2, SMYD3, SLCO1B3-SLCO1B7, EFNA5, GNB1, THSD4, TENM4, EGFR, CRACDL, ABL2, OGDH, ZC3HAV1, POTEF, UTRN, PARP14, THBD, FRMD4B, DGKH, KIAA1671, PCDH9, RPS8, DDX60, CUX1,
RPS24, ECE1, RPS19, TMSB4X, RPLP1, WNT2B, RPS21, EXOC4, TJP1, SEMA4A, INPP4B, VTI1A, RGS4, MACF1, CTBP2, RRBP1, MAML2, SOX5, FUS, RALY, RPLP2, TNS3, LRRC8A, EGR1, RPL23
